Gene list: Rimonabant_Hs 766T
Species: Homo sapiens
Database: Harmonizome dataset Tahoe Therapeutics Tahoe 100M Perturbation Atlas
Description: Rimonabant perturbation in Hs 766T cell line (Tahoe Therapeutics)
Set type: drug perturbation
Association: gene-drug perturbation associations by differential expression of gene following drug perturbation
Measurement: gene expression by RNA-seq

Increased expression (100):
- PALM2AKAP2 (PALM2 and AKAP2 fusion)
- LMO7 (LIM domain 7)
- CD55 (CD55 molecule (Cromer blood group))
- TIMP3 (TIMP metallopeptidase inhibitor 3)
- BCAR3 (BCAR3 adaptor protein, NSP family member)
- SLC35F3 (solute carrier family 35 member F3)
- PDLIM5 (PDZ and LIM domain 5)
- PDE4D (phosphodiesterase 4D)
- LAMA5 (laminin subunit alpha 5)
- IL1RAPL1 (interleukin 1 receptor accessory protein like 1)
- KCNMA1 (potassium calcium-activated channel subfamily M alpha 1)
- PLEC (plectin)
- RASAL2 (RAS protein activator like 2)
- INTS6 (integrator complex subunit 6)
- AKAP13 (A-kinase anchoring protein 13)
- MACF1 (microtubule actin crosslinking factor 1)
- SULF2 (sulfatase 2)
- PODXL (podocalyxin like)
- ST3GAL6 (ST3 beta-galactoside alpha-2,3-sialyltransferase 6)
- LAMC2 (laminin subunit gamma 2)
- FLNB (filamin B)
- HMGA2 (high mobility group AT-hook 2)
- NCOR2 (nuclear receptor corepressor 2)
- AMOTL1 (angiomotin like 1)
- HERC4 (HECT and RLD domain containing E3 ubiquitin protein ligase 4)
- ZSWIM6 (zinc finger SWIM-type containing 6)
- TBC1D8 (TBC1 domain family member 8)
- HIVEP2 (HIVEP zinc finger 2)
- HSPG2 (heparan sulfate proteoglycan 2)
- PLS3 (plastin 3)
- RCOR1 (REST corepressor 1)
- RABGAP1L (RAB GTPase activating protein 1 like)
- RNF217 (ring finger protein 217)
- PLXNA2 (plexin A2)
- MSN (moesin)
- PRSS23 (serine protease 23)
- PICALM (phosphatidylinositol binding clathrin assembly protein)
- DOCK5 (dedicator of cytokinesis 5)
- LRRFIP1 (LRR binding FLII interacting protein 1)
- FLNA (filamin A)
- HIVEP3 (HIVEP zinc finger 3)
- ANO1 (anoctamin 1)
- MPRIP (myosin phosphatase Rho interacting protein)
- CDH11 (cadherin 11)
- GRB10 (growth factor receptor bound protein 10)
- ACTN4 (actinin alpha 4)
- ATP2B4 (ATPase plasma membrane Ca2+ transporting 4)
- EGR1 (early growth response 1)
- GBE1 (1,4-alpha-glucan branching enzyme 1)
- LUZP1 (leucine zipper protein 1)
- ALCAM (activated leukocyte cell adhesion molecule)
- HLA-B (major histocompatibility complex, class I, B)
- BCL2L1 (BCL2 like 1)
- EXT1 (exostosin glycosyltransferase 1)
- RALY (RALY heterogeneous nuclear ribonucleoprotein)
- KIAA1671 (KIAA1671)
- TSC22D1 (TSC22 domain family member 1)
- MAP4K4 (mitogen-activated protein kinase kinase kinase kinase 4)
- EGFR (epidermal growth factor receptor)
- MTSS1 (MTSS I-BAR domain containing 1)
- DPYD (dihydropyrimidine dehydrogenase)
- MYH9 (myosin heavy chain 9)
- IFI44L (interferon induced protein 44 like)
- SIK3 (SIK family kinase 3)
- ACTN1 (actinin alpha 1)
- CMIP (c-Maf inducing protein)
- HSD17B2 (hydroxysteroid 17-beta dehydrogenase 2)
- DPYSL2 (dihydropyrimidinase like 2)
- FLG (filaggrin)
- TINAGL1 (tubulointerstitial nephritis antigen like 1)
- JAG1 (jagged canonical Notch ligand 1)
- MICAL2 (microtubule associated monooxygenase, calponin and LIM domain containing 2)
- PYGL (glycogen phosphorylase L)
- MECOM (MDS1 and EVI1 complex locus)
- CAP1 (cyclase associated actin cytoskeleton regulatory protein 1)
- MT2A (metallothionein 2A)
- IFI6 (interferon alpha inducible protein 6)
- AGO2 (argonaute RISC catalytic component 2)
- MCL1 (MCL1 apoptosis regulator, BCL2 family member)
- ECE1 (endothelin converting enzyme 1)
- DDX60L (DExD/H-box 60 like)
- PCDH1 (protocadherin 1)
- THSD4 (thrombospondin type 1 domain containing 4)
- SLCO4A1 (solute carrier organic anion transporter family member 4A1)
- ACTG1 (actin gamma 1)
- TGM2 (transglutaminase 2)
- MBNL1 (muscleblind like splicing regulator 1)
- CLIC4 (CLIC family member 4)
- ZMIZ1 (zinc finger MIZ-type containing 1)
- SEPTIN9 (septin 9)
- NDRG1 (N-myc downstream regulated 1)
- DOK5 (docking protein 5)
- TJP1 (tight junction protein 1)
- BRIP1 (BRCA1 interacting DNA helicase 1)
- ADAMTS6 (ADAM metallopeptidase with thrombospondin type 1 motif 6)
- PITPNC1 (phosphatidylinositol transfer protein cytoplasmic 1)
- NTSR1 (neurotensin receptor 1)
- SVIL (supervillin)
- KCNK1 (potassium two pore domain channel subfamily K member 1)
- HDAC9 (histone deacetylase 9)

Decreased expression (100):
- NAMPT (nicotinamide phosphoribosyltransferase)
- HSP90B1 (heat shock protein 90 beta family member 1)
- HSPA5 (heat shock protein family A (Hsp70) member 5)
- GAPDH (glyceraldehyde-3-phosphate dehydrogenase)
- PTMA (prothymosin alpha)
- GOLGA4 (golgin A4)
- RBM39 (RNA binding motif protein 39)
- CLU (clusterin)
- CANX (calnexin)
- ANLN (anillin, actin binding protein)
- EMP1 (epithelial membrane protein 1)
- MYOF (myoferlin)
- ARL6IP1 (ARL6 interacting reticulophagy regulator 1)
- ARFGEF2 (ARF guanine nucleotide exchange factor 2)
- OGA (O-GlcNAcase)
- CUL4B (cullin 4B)
- KRT17 (keratin 17)
- KDM3A (lysine demethylase 3A)
- MORF4L2 (mortality factor 4 like 2)
- COPB1 (coat protein complex I subunit beta 1)
- ITCH (itchy E3 ubiquitin protein ligase)
- TMSB4X (thymosin beta 4 X-linked)
- PGK1 (phosphoglycerate kinase 1)
- H1-0 (H1.0 linker histone)
- ENO1 (enolase 1)
- SEC31A (SEC31 homolog A, COPII component)
- SCD (stearoyl-CoA desaturase)
- MINDY2 (MINDY lysine 48 deubiquitinase 2)
- SPAG9 (sperm associated antigen 9)
- CAV1 (caveolin 1)
- ANXA2 (annexin A2)
- MEF2A (myocyte enhancer factor 2A)
- ERC2 (ELKS/RAB6-interacting/CAST family member 2)
- DHRS3 (dehydrogenase/reductase 3)
- ESYT2 (extended synaptotagmin 2)
- ARID4B (AT-rich interaction domain 4B)
- SLC5A3 (solute carrier family 5 member 3)
- SUCO (SUN domain containing ossification factor)
- RLF (RLF zinc finger)
- ANXA1 (annexin A1)
- DSTN (destrin, actin depolymerizing factor)
- TAF1D (TATA-box binding protein associated factor, RNA polymerase I subunit D)
- PJA2 (praja ring finger ubiquitin ligase 2)
- DLG1 (discs large MAGUK scaffold protein 1)
- SQLE (squalene epoxidase)
- IRF2BP2 (interferon regulatory factor 2 binding protein 2)
- S100A10 (S100 calcium binding protein A10)
- CALU (calumenin)
- NPEPPS (aminopeptidase puromycin sensitive)
- LMAN1 (lectin, mannose binding 1)
- ZNF292 (zinc finger protein 292)
- COG5 (component of oligomeric golgi complex 5)
- MXI1 (MAX interactor 1, dimerization protein)
- ERO1A (endoplasmic reticulum oxidoreductase 1 alpha)
- KDM5B (lysine demethylase 5B)
- RBPJ (recombination signal binding protein for immunoglobulin kappa J region)
- SRP54 (signal recognition particle 54)
- TOP2A (DNA topoisomerase II alpha)
- YWHAZ (tyrosine 3-monooxygenase/tryptophan 5-monooxygenase activation protein zeta)
- ARRDC3 (arrestin domain containing 3)
- MARCHF6 (membrane associated ring-CH-type finger 6)
- AP3B1 (adaptor related protein complex 3 subunit beta 1)
- SBF2 (SET binding factor 2)
- CBFA2T2 (CBFA2/RUNX1 partner transcriptional co-repressor 2)
- CAMK2D (calcium/calmodulin dependent protein kinase II delta)
- DENND4C (DENN domain containing 4C)
- TNKS (tankyrase)
- RAD21 (RAD21 cohesin complex component)
- GNAS (GNAS complex locus)
- NAP1L1 (nucleosome assembly protein 1 like 1)
- ATP1B1 (ATPase Na+/K+ transporting subunit beta 1)
- TRIO (trio Rho guanine nucleotide exchange factor)
- PNISR (PNN interacting serine and arginine rich protein)
- KIAA1217 (KIAA1217)
- STAU1 (staufen double-stranded RNA binding protein 1)
- PLEKHA1 (pleckstrin homology domain containing A1)
- PDK3 (pyruvate dehydrogenase kinase 3)
- PDIA3 (protein disulfide isomerase family A member 3)
- KMT2E (lysine methyltransferase 2E (inactive))
- RICTOR (RPTOR independent companion of MTOR complex 2)
- METTL15 (methyltransferase 15, mitochondrial 12S rRNA N4-cytidine)
- TKT (transketolase)
- PTP4A2 (protein tyrosine phosphatase 4A2)
- BZW2 (basic leucine zipper and W2 domains 2)
- POLR2A (RNA polymerase II subunit A)
- RAB1A (RAB1A, member RAS oncogene family)
- MATR3 (matrin 3)
- BHLHE40 (basic helix-loop-helix family member e40)
- HDLBP (high density lipoprotein binding protein)
- ANKRD33B (ankyrin repeat domain 33B)
- EPRS1 (glutamyl-prolyl-tRNA synthetase 1)
- NPM1 (nucleophosmin 1)
- CALM2 (calmodulin 2)
- LNPEP (leucyl and cystinyl aminopeptidase)
- DPM1 (dolichyl-phosphate mannosyltransferase subunit 1, catalytic)
- HSP90AB1 (heat shock protein 90 alpha family class B member 1)
- XPO1 (exportin 1)
- ARF1 (ARF GTPase 1)
- PTTG1IP (PTTG1 interacting protein)
- ALDH3A1 (aldehyde dehydrogenase 3 family member A1)
